CPC006 MCF7 6H-perhexiline maleate-10.0
Homo sapiens, Enrichr library LINCS L1000 Chem Pert

Set type: genes differentially expressed after treatment with a drug or compound
Resource: https://clue.io/

Up-regulated or higher (75):
NAXD SPP1 ARID5B CHRDL1 BUB1 BATF EDA CAPN10 CLIC1 ANXA2P1 COL1A1 CUL4A SMNDC1 NPRL3 AMACR HLA-DQB1 ASRGL1 NOTCH1 C2CD5 TLCD3A DLGAP4 CDC20 ADCY2 PCGF2 IGSF9B
BCAT2 TRIM13 AICDA CDC45 EIF1B CD40 CLPX BET1 CLEC4A SPAG7 AMT C11orf58 ARHGAP33 CCL25 CBFA2T2 GRID2 CASP10 CACYBP CLEC7A CIZ1 BHLHE40 ADH5 AMZ2 DSG2 CDH3
ARID1A ITGB5 SORBS3 ALPG ANXA2P2 FBXL12 CRISP1 ITPR1 EIF5A AMDHD2 PRAF2 CDHR1 JUN CLTA CDC14B GULP1 KCNK1 FAIM EP400 BCL10 C5 CARMIL1 CRB1 PTK2B BCKDK

Down-regulated or lower (22):
ASGR2, BPESC1, SERPINA6, NRAS, KCNJ12, ZNHIT3, ZNF79, YRDC, ZNHIT2, TDRD3, ACAA1, NPHS1, CAMK2A, ACTL7A, NPHS2, ZNF783, COPB2, ZNF787, KCNS3, EED, ZNHIT6, SYNRG
